Gene set: Bt20 24Hr Dmsoverlotinib Rnaseq GSE148096 1
Species: Homo sapiens
Database: Enrichr library RNAseq Automatic GEO Signatures Human
Study: GSE148096
Set type: genes differentially expressed between conditions of a GEO RNA-seq study

Up-regulated or higher (250):
SLC6A9, LBH, SLC46A3, SERPINB1, RSL24D1, NUPR1, SGPL1, GBP3, MIA2, CCNDBP1, PHGDH, C1QTNF9B, TRIB3, TARS1, SLC1A4, SCPEP1, SERINC3, RP11-443P15.2, SP100, BSDC1, TAPBPL, TXNIP, SCNN1A, MARS1, PRKCD,
RDH10, KDM4A, CRYAB, CLK1, HSD17B4, AKR1B10, XPOT, JMY, AARS1, UBA7, SLC7A5, YPEL5, PGM2L1, PLD2, ASS1, WDR45, RASL11A, SLC29A3, KRT15, CYP4F12, FBXO32, TMPRSS13, GPT2, PLD3, RP11-1415C14.4,
ID2, GRAMD1C, CP, SLC2A11, TTLL3, CCNG2, TXNRD1, ZSCAN31, SHMT2, MXI1, CCDC28A, CHMP1B, RARRES1, PDCD4, ABHD4, KLHDC2, MRAS, ATP2A3, GSTM4, IDH1, HCAR2, NBDY, EFNA1, PLAC1, PBXIP1,
MUC1, PHYKPL, PSPH, C1RL, H2BC18, LHPP, CES1, FYRD1, CALCOCO2, CREG1, XAF1, MCF2L, CAB39L, PCK2, TMT1A, VTCN1, CNGB1, SLC3A2, IFITM1, CARS1, PELI2, TSC22D3, SLC16A4, CHAC1, ATP6V1B1,
UBE2L6, SNAP23, HERPUD1, AKR1C3, VAV3, FAM219B, LCN2, GPX8, EFHC1, VWA5A, RTN3, CLIC4, KCTD15, GRN, SLC1A5, GLYATL2, JDP2, AKR1B15, GRPEL2, CYP4F3, N4BP2L2, TUBE1, VAMP1, SLC7A11, ADHFE1,
PSCA, GRB10, HDAC5, CCPG1, NFKBIZ, GARS1, NARS1, ALDH1L2, SQSTM1, MAN1A1, APOL6, SLC30A2, C1S, SYNPO, S100P, RTN2, PRKAR2B, VLDLR, ATF4, BMF, BHLHE41, AKR1C2, AQP3, WARS1, KLHL24,
SINHCAF, NIBAN1, HRK, SPNS2, DDR2, SLC39A11, INSIG1, ABCC3, SLC15A2, YARS1, ADM2, GCLM, CBLB, MTHFD2, SLC4A11, SCAMP5, AC136352.3, CTSO, CYP1B1, YPEL2, CYP4F11, FAAH2, H2BC21, ANXA4, TGM5,
EPHX1, GALM, MTUS1, PPM1M, TMC1, OPN3, ASNS, SPTA1, BKGD, RNF144B, STRA6, CEBPG, CFB, GCLC, DDIT4, BCAS1, ATOSA, KLF5, SLFN5, KDM7A, RIT1, NECTIN4, APOL1, PTPRH, XBP1,
BCL6, PCMTD1, MAF, TP53INP1, CMBL, STC2, ALPP, MVP, BPGM, FTH1, MKX, SELENOP, SRD5A1, SESN2, GSN, PSAT1, PRR15L, VEGFA, PTGR1, STON1, MUC20, SDCBP2, TMC4, RCAN1, PMAIP1,
PGD, TTC39B, PSD4, PLAAT4, RAB31, EEIG1, NFE2L1, PDZK1, NAALADL2, H2AC6, CALCOCO1, SEL1L3, CD55, H2BC5, PFKFB3, FAM107B, SARS1, CREBRF, CYP1A1, ELF3, SELENBP1, PDSS2, MXD4, RAP1GAP, SYBU

Down-regulated or lower (250):
ACOT7, ACTB, ACTG1, ACTG2, ADCY7, ADORA1, ADORA2B, AEN, ALDH1B1, AMD1, ARHGAP26, AURKA, AURKB, BMAL2, BNC2, CALR, CARD10, CAV1, CCDC34, CCDC86, CCNB1, CCND1, CD44, CDC20, CDCA3,
CDCA5, CDCA7, CDCA8, CDH5, CDK2, CENPA, CENPI, CENPO, CEP78, CLSPN, CNN2, CORO1C, COTL1, CPA4, CRISPLD2, CRY1, CTNNAL1, DAGLA, DDX11, DDX39A, DGKD, DNMT1, DONSON, DSCC1, DSE,
DUSP4, DUSP5, EGR1, ELOVL6, ENC1, EPB41L2, EPHA2, EPHB4, EREG, ERRFI1, ETNK2, ETV1, ETV4, ETV5, F3, FANCI, FARSB, FBXO5, FEN1, FKBP5, FLNA, FOS, FOSL1, GAL, GINS1,
GINS2, GINS3, GINS4, GJB3, GLO1, GMNN, GPC4, GPR3, GTSE1, HAUS7, HELLS, HJURP, HPRT1, HSD3B1, IGF2BP2, IL27RA, ILF3, INCENP, IPO4, ITGA2, ITGA3, ITGA6, ITGB4, ITGB5, KATNAL1,
KIF11, KIF18B, KIF23, KIF2C, KIFC1, KIRREL1, KLF6, KLK6, KRT18, KRT8, L1CAM, LAD1, LHFPL6, LIF, LIPA, LPCAT2, LRRC59, MALL, MAOA, MARCHF4, MCM2, MCM3, MCM5, MCM6, MELK,
MFSD2A, MPP2, MRTO4, MST1R, MT2A, MYBL2, MYEOV, MYL9, MYO1B, MYO7B, NAB2, NCAPG, NCAPG2, NCAPH, NETO2, NF2, NFE2L3, NIBAN2, NOLC1, NOP56, NOP58, NPAS2, NR2F1, NTN1, NUAK1,
NUP35, OLFML3, OXTR, P3H2, PADI1, PCLAF, PDGFC, PDIA4, PDSS1, PFAS, PFKP, PGAM5, PHLDA1, PIMREG, PLEK2, PLK1, PLOD3, PLP2, PPP5C, PRIMA1, PROSER2, PRSS23, PSRC1, PTBP1, RAD18,
RAD54L, RAPGEF3, RBM14, RBMS2, RBMX, RFC2, RFC3, RFC5, RGS12, RNASEH1P1, RP11-424C20.2, RPP40, RRM1, RRM2, RTEL1, SACK1D, SDC1, SERTAD4, SH2D5, SHCBP1, SKA3, SLC16A1, SLC25A13, SLC29A1, SLCO4A1,
SMPD4, SMYD3, SOX13, SPAG5, SPRED1, SPRED2, SPRY2, SPRY4, SRCIN1, SRPX2, STK17B, SULF2, SYT8, TACC3, TCF19, TCOF1, TGFBI, TGM2, THSD4, TIMP1, TK1, TMSB4X, TNC, TNFRSF12A, TNS4,
TOMM40, TOX2, TPM1, TPX2, TRAP1, TRIB2, TRIP13, TUBA1B, TUBA4A, TUBB, TUBB4B, TUBG1, TYMS, UBE2T, UHRF1, VARS1, WDR62, WDR77, WRAP53, XDH, ZFP36L2, ZNF738, ZNF826P, ZWILCH, ZWINT
